Set: Genes Up-Regulated In NLS144 Changed Genes In Cerebellum Of S25 HD Mice GSE3248
Species: Mus musculus
Database: Enrichr library HDSigDB Mouse 2021
Study: GSE3248
Set type: gene signatures collected for Huntington's disease research
Resource: https://www.hdinhd.org/

Genes (32):
Cd53, Ctsz, Uchl1, C1qc, Actb, Casp3, Cbx4, C1qb, Ly86, Ctss, Tyrobp, Ryr3, Pgrmc1, Acaa2, Rnf11, Gfap, Atxn10, Kcnk2, Pdpn, Psme1, Wtap, Sox11, C1qa, Alcam, Ccn2,
Gjb6, Cd200, Cidea, B2m, Basp1, Lrrn1, Ogn
